# EPHB2 knockdown 96h HEPG2

Organism: Homo sapiens
Source: Enrichr library L1000 Kinase and GPCR Perturbations
Set type: genes differentially expressed after knockdown, knockout, mutation or overexpression of the named gene
Resource: https://clue.io/

Up-regulated or higher (300):
TCAP DRD4 LYPLA2P1 NUP54 OR10H3 ATP4A SEMA3F MED20 CYP2C18 HCG9 CD200 FZD10 ADH7 CRYBA4 CAMK2A TP53I11 OSGIN1 PATJ AGRP HMGB3 ARSF ACVRL1 TLE6 NRXN1 CORT
RAPGEFL1 RAD21 KRT5 ELP6 KIAA1654 RBFA GAS8-AS1 PRICKLE3 HMGN5 PLEKHF1 UCN MEG3 C8ORF60 EIF4A1 RGS6 ETS1 RPS15 IFT38 POLH APBB2 RCC1 KCNE2 POM121L9P P2RX3 NCR2
ADAM22 KLHL35 MED31 CA5B HSPB6 ZNF787 ZC3H7B DUSP11 BNC1 SLC5A4 INHA DOC2A ZNF7 VARS1 SUGP1 L3MBTL1 IPO8 CTNNAL1 ASMT AKAP4 LINC01558 SOX3 TAS2R3 NGFR TUT1
GPR137 KCNG1 GBX2 MGAT3 RPL7A HTR4 KRT3 C3AR1 KISS1 KHDRBS2 FUBP1 CRYBG2 MORN1 STX7 MILR1 APOBR NMUR1 HSPB1 CAMK4 OR2B6 SCARF1 ZNF544 TREM2 FPR3 CES3
UCP1 ENTPD2 RORB ANKMY1 HDAC9 RIC3 IMPG2 PHIP GAST SEC31B KANK3 KIF17 ELAC1 RUNDC3A TSEN2 CCZ1 PICK1 FN3K NGLY1 LRAT PPP5C SLC17A7 GABRG2 ATP8B3 USP29
ZFR2 TIMM44 PTGIR TBCD RAB6B DLGAP2 ONECUT1 PKD1L1-AS1 PRMT2IP KRT75 EPHA3 ZNF821 DNAJC4 TACR3 ARRB2 RAD52 HECW1 DLEU2 UBQLN4 RNF126 GUCY1A2 CREG1 NUP107 MAPK11 SCIN
CLCN7 FZR1 KIAA1661 ASTN2 CD209 DLGAP1 ANGEL1 OGFR CCT8L2 TEKT2 MSI1 CRYGC RASGRP2 CES1P1 ABO PDC VENTX LTBP4 OR7C1 TRPV6 OR1E1 B4GALNT1 VPS53 KCNJ6 SSPN
CDH7 SPACA9 CSPP1 VPS26C LOC646934 RNF113A RPS6KA6 DMC1 COL19A1 SCTR STXBP5L PRDM5 NADSYN1 RYR2 ZIM2 OPRK1 HHEX LTF SYF2 ATP1A2 LZTS1 ZIC4 KLK12 IFNA6 OR2C1
ZNF281 LENEP VN1R1 SLC6A2 LPIN1 ATG5 H3C8 PAPOLA CDK20 MOCS1 NGB SLC22A2 ARL4D DGCR6L RALYL RPS14 ANP32CP NYX FABP5 IL1RAPL2 FAM8A1 ACKR5 HPGDS SLC26A1 PHF24
MFSD6 NUP42 FZD3 TBX10 KCNJ4 SEZ6L DDN CNR1 DNAJB14 NOL3 CA5A SLC4A3 DUX4L8 VPS9D1 FFAR3 PCDHGA8 U2AF2 MYCNOS JRK TRIM28 USP2 ACSL6 DCTD IGSF9B P2RX2
ZNF667 TMEM40 MUC6 TAOK1 SLC52A1 CREB1 ENTREP2 UCHL5 CROCCP3 VGF DRC8 TRIM46 TMSB4Y PDHA1 HOXA6 TNNI3K SLC25A22 CD37 CACNA1G MAPK8 SERPINB4 NXT2 TBX4 CAPN5 E2F5
CD5L SEMA4F RPS12 RPRM MEGF8 SLC6A11 DUSP26 DCAF4 MCAM BTNL2 TMEM143 SLC12A3 SH3GLB1 WBP4 NPIPB3 H2AC4 LY6G5C CBX8 CWH43 EML2 CLDN18 MST1 ZNF345 PCDHGA1 NXPH4

Down-regulated or lower (300):
CLCC1, OXSM, COMMD9, ABCD3, PGRMC2, JTB, USP24, RPN1, OR7E156P, ATP6V0A2, KDM4D, PSORS1C1, NISCH, RRAGA, COL4A2, GBA1LP, MTCL1, PIK3R4, SLC7A6, MRPS7, C3orf36, NAA80, DHTKD1, MAP2K6, WDFY3,
EPS8L2, SND1, SNTB2, MAP4K5, UNC119, FGF18, PPIC, CDK10, ANKLE2, TSLIG3A, KCNH1, RPL6, GCDH, LOC145678, PLD3, CPED1, ROR2, ADAM12, KRT37, SH3PXD2A, ERC2-IT1, FKTN, CLCN3, USP21, ELK4,
TREX1, SRP72, BICRAL, ERCC8, ZNF484, PTPN18, VAT1, GPR135, KBTBD4, ACTG1, STK3, RPS2, STX10, TLCD3A, CATSPERG, SLC24A1, SPRING1, ATP13A2, LANCL1, NDUFA1, BTN2A3P, PYCR1, DAP, SIRT5, GUCY2F,
CEP63, PTPN21, SLC2A1, ZDHHC3, SACK1E, ZNF200, PPP1R2C, SLC25A14, DLG1, PRKD2, FAAP100, GPRC5B, NDRG3, SLC9D1, VPS52, LMO1, IL1RAP, RFC2, ASIC3, MPHOSPH10, HSPA8, SCNN1D, CCDC82, SMARCC1, CHD3,
SRRD, DNAJB12, BCAS2, LILRA3, SPRY1, BMPR2, DDX28, ARNT, PIGK, PRPF18, DDX43, NACC2, GPR31, ZNF473, TOR3A, CHMP2B, RASA3, NDUFA13, JAK3, ADGRE3, FOSL2, OLFML3, ARHGAP45, ESRRB, NDEL1,
ASPSCR1, S100A13, ST3GAL2, LAMB2, DYNC1LI2, FXR2, PER2, WASHC4, RPS24, S100A6, RCBTB1, PIGO, RAB7A, AKAP8, INTS3, ZNF639, USH2A, HNMT, EDEM2, SIAH2, YIF1B, POP7, HMHB1, RPS15A, FUT8,
CSK, PPIA, LRP1, HYI, SETD1A, FZD9, DLL3, TGM3, NUP210, HSPG2, NTSR1, MINK1, CNTNAP1, DOK3, SEPTIN8, PHF2, HECA, TBL2, C19orf53, EDIL3, STK25, RPL32, MPI, NCBP3, DUSP3,
EPB41L2, RAD54L2, GLB1L, TNFRSF21, RGN, PSMB9, BBIP1, KIN, MC1R, ADPRM, IL5, SPHK2, C2CD5, CKAP4, IDH1, WWC3, XBP1, ABI1, LRRC3, USH1C, RCN3, MCPH1, SSH3, RAB23, NEDD4L,
HDAC6, GGCX, TEX261, GNG10, FAM149A, RUNX1, NPPB, TRIM10, SCAPER, ALS2CL, ACTR1A, SIX5, MANBA, CD34, REST, FAF2, ETV2, KCTD9, C6orf47, COLGALT1, SCN10A, EFNA4, HOXB3, TCP10L3, POLG,
ATAD3A, PIAS3, TMEM50A, DICER1, PLLP, PRDM16, LIMK1, RPL7, SOCS3, TMED1, C11orf24, SIKE1, HIPK3, DIS3, ASB7, THBS1, MS4A4A, CNPY3, ALKBH4, PTPRG, HIC1, TMEM176A, HIVEP3, LPCAT3, AP2M1,
DXO, TPI1, GPX7, PDK4, BTN1A1, PRDX6, FRS2, ZNF143, CNPY2, LMO7, TRAPPC14, WAS, MAP4, FOXJ3, SLC6A5, MTHFSD, JMJD7, PPP3CB, EPS8, BORCS6, SYNGR3, EXOG, GDF15, GTF3C1, BACH1,
MFAP2, PSMD1, MAP4K2, MYOG, ATP6V1D, DGKD, CHST3, RAB5A, COL4A4, PRKAR2A, MLXIPL, EPS8L3, FYB1, PRELID3A, SMYD5, CETP, PSMB6, CLBA1, BCL2L14, C13ORF41, WDR77, DNM3, ASH1L, COL16A1, POFUT2
